Set: BRD-K48950795_-666_HEPG2_6.0_h_10.0_um
Species: Homo sapiens
Database: Harmonizome dataset LINCS L1000 CMAP Signatures of Differentially Expressed Genes for Small Molecules
Set type: small molecule perturbation
Association: gene-small molecule associations by differential expression of gene following small molecule perturbation
Measurement: gene expression by L1000 assay

Increased expression (40):
TNS3, NFKBIB, IGFBP4, CTSB, PDCD4, UGCG, CD302, GCLC, TSPAN5, LEF1, TFF3, LY75, PLAC8, SLC27A2, ASXL2, CXCL8, HMGCS1, LDLR, SERPINA1, SORD, 1060P11.3, HOXA10, CES1, TFF1, ABAT,
IGFBP5, MAP2K6, BST2, DDIT4, CHN2, MSMO1, CEACAM6, IGFBP2, SFN, IL6ST, RAB31, PTGDS, IER3, NET1, FOLR1

Decreased expression (22):
CTNND1, PSMD2, STUB1, S100A8, SDC1, CRELD2, DPYSL3, INAVA, AGPAT5, UBE2J1, CDC25A, DSE, TYMS, IDH3B, SIRPA, AUTS2, CXCL11, HOMER3, PSPH, CCND2, PDE4B, SNX7
